Gene list: BRD-K65182930_NVP-AUY922_MCF7_24_h_0.04_um
Species: Homo sapiens
Database: Harmonizome dataset LINCS L1000 CMAP Signatures of Differentially Expressed Genes for Small Molecules
Set type: small molecule perturbation
Association: gene-small molecule associations by differential expression of gene following small molecule perturbation
Measurement: gene expression by L1000 assay

Increased expression (118):
- BNIP3L (BCL2 interacting protein 3 like)
- ELF3 (E74 like ETS transcription factor 3)
- C1QB (complement C1q B chain)
- EFNB2 (ephrin B2)
- COBL (cordon-bleu WH2 repeat protein)
- EIF4B (eukaryotic translation initiation factor 4B)
- PDCD4 (programmed cell death 4)
- GNE (glucosamine (UDP-N-acetyl)-2-epimerase/N-acetylmannosamine kinase)
- SNHG32 (small nucleolar RNA host gene 32)
- NBR1 (NBR1 autophagy cargo receptor)
- COL1A1 (collagen type I alpha 1 chain)
- CRYZ (crystallin zeta)
- HSPA6 (heat shock protein family A (Hsp70) member 6)
- FXR1 (FMR1 autosomal homolog 1)
- DLK1 (delta like non-canonical Notch ligand 1)
- GLUL (glutamate-ammonia ligase)
- PIK3R3 (phosphoinositide-3-kinase regulatory subunit 3)
- PRSS8 (serine protease 8)
- CDK19 (cyclin dependent kinase 19)
- MXI1 (MAX interactor 1, dimerization protein)
- PAN2 (poly(A) specific ribonuclease subunit PAN2)
- WFDC2 (WAP four-disulfide core domain 2)
- SKAP2 (src kinase associated phosphoprotein 2)
- KLHDC10 (kelch domain containing 10)
- SYT1 (synaptotagmin 1)
- HSPA1A (heat shock protein family A (Hsp70) member 1A)
- QPRT (quinolinate phosphoribosyltransferase)
- KLHL24 (kelch like family member 24)
- VTCN1 (V-set domain containing T cell activation inhibitor 1)
- DAZAP2 (DAZ associated protein 2)
- DNAJB4 (DnaJ heat shock protein family (Hsp40) member B4)
- SLC16A3 (solute carrier family 16 member 3)
- MARCHF8 (membrane associated ring-CH-type finger 8)
- 1060P11.3
- GNAI1 (G protein subunit alpha i1)
- LGR4 (leucine rich repeat containing G protein-coupled receptor 4)
- TGM2 (transglutaminase 2)
- OSR2 (odd-skipped related transciption factor 2)
- CGA (glycoprotein hormones, alpha polypeptide)
- GOLGB1 (golgin B1)
- SC5D (sterol-C5-desaturase)
- CCNG2 (cyclin G2)
- STATH (statherin)
- BTN3A2 (butyrophilin subfamily 3 member A2)
- HMGCR (3-hydroxy-3-methylglutaryl-CoA reductase)
- PEG10 (paternally expressed 10)
- TWIST1 (twist family bHLH transcription factor 1)
- FN1 (fibronectin 1)
- HSP90B1 (heat shock protein 90 beta family member 1)
- IGF2BP3 (insulin like growth factor 2 mRNA binding protein 3)
- CDKN1C (cyclin dependent kinase inhibitor 1C)
- ATP9A (ATPase phospholipid transporting 9A)
- PLOD2 (procollagen-lysine,2-oxoglutarate 5-dioxygenase 2)
- ADM (adrenomedullin)
- P4HA2 (prolyl 4-hydroxylase subunit alpha 2)
- ADGRG6 (adhesion G protein-coupled receptor G6)
- HMGCS1 (3-hydroxy-3-methylglutaryl-CoA synthase 1)
- BBX (BBX high mobility group box domain containing)
- TENT5A (terminal nucleotidyltransferase 5A)
- GABARAPL1 (GABA type A receptor associated protein like 1)
- FOXJ3 (forkhead box J3)
- ZMYND8 (zinc finger MYND-type containing 8)
- SGCE (sarcoglycan epsilon)
- GNG11 (G protein subunit gamma 11)
- CLDN10 (claudin 10)
- GPNMB (glycoprotein nmb)
- SCNN1A (sodium channel epithelial 1 subunit alpha)
- DDIT4 (DNA damage inducible transcript 4)
- NEDD4L (NEDD4 like E3 ubiquitin protein ligase)
- SDCBP (syndecan binding protein)
- MT1E (metallothionein 1E)
- HSD17B11 (hydroxysteroid 17-beta dehydrogenase 11)
- DAB2 (DAB adaptor protein 2)
- TGFBI (transforming growth factor beta induced)
- TPSAB1 (tryptase alpha/beta 1)
- TNFSF10 (TNF superfamily member 10)
- TFAP2C (transcription factor AP-2 gamma)
- TNS3 (tensin 3)
- HBP1 (HMG-box transcription factor 1)
- FOXO4 (forkhead box O4)
- GOLPH3L (golgi phosphoprotein 3 like)
- ARL6IP1 (ARL6 interacting reticulophagy regulator 1)
- VPS28 (VPS28 subunit of ESCRT-I)
- FAM13A (family with sequence similarity 13 member A)
- BAZ2B (bromodomain adjacent to zinc finger domain 2B)
- TSC22D1 (TSC22 domain family member 1)
- ABCC5 (ATP binding cassette subfamily C member 5)
- TFPI (tissue factor pathway inhibitor)
- STOM (stomatin)
- LPGAT1 (lysophosphatidylglycerol acyltransferase 1)
- AFF1 (ALF transcription elongation factor 1)
- CD163 (CD163 molecule)
- CCDC28A (coiled-coil domain containing 28A)
- P4HA1 (prolyl 4-hydroxylase subunit alpha 1)
- ST13 (ST13 Hsp70 interacting protein)
- FTH1 (ferritin heavy chain 1)
- MT1F (metallothionein 1F)
- ABHD4 (abhydrolase domain containing 4, N-acyl phospholipase B)
- STC1 (stanniocalcin 1)
- TXNIP (thioredoxin interacting protein)
- CCNG1 (cyclin G1)
- MAOA (monoamine oxidase A)
- LDHB (lactate dehydrogenase B)
- APOD (apolipoprotein D)
- IGFBP3 (insulin like growth factor binding protein 3)
- SFRP1 (secreted frizzled related protein 1)
- RARRES1 (retinoic acid receptor responder 1)
- GATA2 (GATA binding protein 2)
- CTDSP2 (CTD small phosphatase 2)
- HLA-E (major histocompatibility complex, class I, E)
- HMGN3 (high mobility group nucleosomal binding domain 3)
- EFCAB14 (EF-hand calcium binding domain 14)
- CITED2 (Cbp/p300 interacting transactivator with ED-rich tail 2)
- RELN (reelin)
- NDRG1 (N-myc downstream regulated 1)
- SCGB1A1 (secretoglobin family 1A member 1)
- OBSL1 (obscurin like cytoskeletal adaptor 1)
- MKRN1 (makorin ring finger protein 1)

Decreased expression (109):
- GLRX2 (glutaredoxin 2)
- ICAM3 (intercellular adhesion molecule 3)
- PDSS1 (decaprenyl diphosphate synthase subunit 1)
- SLC5A6 (solute carrier family 5 member 6)
- DTL (denticleless E3 ubiquitin protein ligase adapter)
- LSM7 (LSM7 homolog, U6 small nuclear RNA and mRNA degradation associated)
- SCML1 (Scm polycomb group protein like 1)
- RNASEH2A (ribonuclease H2 subunit A)
- RANBP1 (RAN binding protein 1)
- CLIC3 (CLIC family member 3)
- IFI44L (interferon induced protein 44 like)
- MRTO4 (MRT4 homolog, ribosome maturation factor)
- S100A9 (S100 calcium binding protein A9)
- MCM6 (minichromosome maintenance complex component 6)
- S100P (S100 calcium binding protein P)
- PAFAH1B3 (platelet activating factor acetylhydrolase 1b catalytic subunit 3)
- DDX21 (DExD-box helicase 21)
- PCNA (proliferating cell nuclear antigen)
- TIAM1 (TIAM Rac1 associated GEF 1)
- POLE2 (DNA polymerase epsilon 2, accessory subunit)
- FEN1 (flap structure-specific endonuclease 1)
- LRRC17 (leucine rich repeat containing 17)
- MYBL2 (MYB proto-oncogene like 2)
- PRIM1 (DNA primase subunit 1)
- MAPKAPK3 (MAPK activated protein kinase 3)
- CXCL14 (C-X-C motif chemokine ligand 14)
- DHFR (dihydrofolate reductase)
- KRT6B (keratin 6B)
- RUFY3 (RUN and FYVE domain containing 3)
- CSTA (cystatin A)
- LOXL1 (lysyl oxidase like 1)
- EFS (embryonal Fyn-associated substrate)
- PRR7 (proline rich 7, synaptic)
- ITGAM (integrin subunit alpha M)
- S100A8 (S100 calcium binding protein A8)
- CDKN3 (cyclin dependent kinase inhibitor 3)
- LYSET (lysosomal enzyme trafficking factor)
- TIMM8B (translocase of inner mitochondrial membrane 8 homolog B)
- ANXA5 (annexin A5)
- MCM3 (minichromosome maintenance complex component 3)
- NOP16 (NOP16 nucleolar protein)
- TIPIN (TIMELESS interacting protein)
- GINS1 (GINS complex subunit 1)
- HNRNPAB (heterogeneous nuclear ribonucleoprotein A/B)
- CD69 (CD69 molecule)
- TLR4 (toll like receptor 4)
- CKLF (chemokine like factor)
- EZH2 (enhancer of zeste 2 polycomb repressive complex 2 subunit)
- MYC (MYC proto-oncogene, bHLH transcription factor)
- ACOT7 (acyl-CoA thioesterase 7)
- GALE (UDP-galactose-4-epimerase)
- DESI1 (desumoylating isopeptidase 1)
- GINS2 (GINS complex subunit 2)
- RPP40 (ribonuclease P/MRP subunit p40)
- NXT1 (nuclear transport factor 2 like export factor 1)
- CENPU (centromere protein U)
- INPP4B (inositol polyphosphate-4-phosphatase type II B)
- CDH11 (cadherin 11)
- NME1 (NME/NM23 nucleoside diphosphate kinase 1)
- RRM2 (ribonucleotide reductase regulatory subunit M2)
- SERPINE2 (serpin family E member 2)
- RFC2 (replication factor C subunit 2)
- KRT23 (keratin 23)
- ASNS (asparagine synthetase (glutamine-hydrolyzing))
- MELK (maternal embryonic leucine zipper kinase)
- EIF4EBP1 (eukaryotic translation initiation factor 4E binding protein 1)
- F12 (coagulation factor XII)
- DGKZ (diacylglycerol kinase zeta)
- TUBA4A (tubulin alpha 4a)
- CCND1 (cyclin D1)
- MREG (melanoregulin)
- EREG (epiregulin)
- RBBP8 (RB binding protein 8, endonuclease)
- IPO4 (importin 4)
- EXOSC2 (exosome component 2)
- PNP (purine nucleoside phosphorylase)
- CDC25A (cell division cycle 25A)
- KRT16 (keratin 16)
- FABP5 (fatty acid binding protein 5)
- JPT1 (Jupiter microtubule associated homolog 1)
- MCM4 (minichromosome maintenance complex component 4)
- CCNE2 (cyclin E2)
- SRM (spermidine synthase)
- CDC6 (cell division cycle 6)
- KLF4 (KLF transcription factor 4)
- TLCD3A (TLC domain containing 3A)
- SERPINB5 (serpin family B member 5)
- MCM7 (minichromosome maintenance complex component 7)
- PYCR1 (pyrroline-5-carboxylate reductase 1)
- RRS1 (regulator of ribosome synthesis 1)
- SPRED2 (sprouty related EVH1 domain containing 2)
- TUBG1 (tubulin gamma 1)
- IFI44 (interferon induced protein 44)
- BYSL (bystin like)
- EGR3 (early growth response 3)
- RXYLT1 (ribitol xylosyltransferase 1)
- SFN (stratifin)
- SLC1A4 (solute carrier family 1 member 4)
- TUBB2A (tubulin beta 2A class IIa)
- CLTB (clathrin light chain B)
- BAZ1A (bromodomain adjacent to zinc finger domain 1A)
- TMEM126B (transmembrane protein 126B)
- PCOLCE2 (procollagen C-endopeptidase enhancer 2)
- CCDC85B (coiled-coil domain containing 85B)
- CD58 (CD58 molecule)
- NQO2 (N-ribosyldihydronicotinamide:quinone dehydrogenase 2)
- EIF2S1 (eukaryotic translation initiation factor 2 subunit alpha)
- MRPL15 (mitochondrial ribosomal protein L15)
- PPRC1 (PPARG related coactivator 1)
